Organism: Homo sapiens
Source: Enrichr library LINCS L1000 Chem Pert Consensus Sigs
Set type: genes differentially expressed after treatment with a drug or compound
Resource: https://maayanlab.cloud/sigcom-lincs/#/Download

Up-regulated or higher (242):
ACOT9, ACTC1, ACTN1, ACTN4, AHNAK2, ALCAM, ALDH1A3, ANKRD27, ANPEP, ANXA1, ANXA3, AREG, ARHGEF2, ASAP2, ATF3, AURKA, AXL, AZGP1, BCAT1, BICD2, BIK, BIRC2, CAB39, CALML5, CAPN2,
CAV1, CAV2, CAVIN1, CCN1, CD55, CD9, CDA, CDC20, CDC42BPB, CLIC1, CLTB, COCH, COTL1, CRISP3, CSGALNACT2, CSRP1, CTSZ, CXCL3, CXCL8, DAZAP1, DBN1, DDX10, DDX39A, DEGS1, DENND5A,
DKK1, DKK3, DLC1, DRAM1, DRAP1, DUSP3, ELK3, ELOVL1, EMP3, EPHA2, EREG, ETS1, EZR, F2RL1, F3, FAM171A1, FERMT2, FHL2, FLII, FLNA, FLNB, FOSL1, FSCN1, FSTL1, FXYD5,
GADD45A, GAL, GAS6, GATAD2A, GLIPR1, GPR171, GPRC5A, GRB10, HACD1, HBEGF, HIGD1A, HOMER2, HOMER3, IER3, IFRD2, IL7R, ILK, INHBB, IRAK1, ITGA3, ITGA5, ITGA6, JMJD6, JUN, KCNK1,
KIF14, KIF20A, KIF5B, KLC1, KLF6, KLK10, KLK7, KPNB1, KRT14, KRT15, KRT17, KRT18, KRT5, KRT6B, KRT81, LAMB3, LAMC2, LDLR, LIMS1, LMO4, LOXL2, LRRC59, LRRFIP1, MAFF, MALL,
MAP4K5, MAP7D1, MFSD12, MGLL, MICAL2, MICALL1, MMP9, MOK, MSN, MT1E, MT1F, MT1G, MT1H, MT1HL1, MT1X, MT2A, MYH9, MYO5A, MYOF, NELL2, NKX3-1, NMU, NNMT, NT5E, OGFRL1,
OSBPL3, OXTR, PDGFC, PDLIM7, PDZK1IP1, PEA15, PFKP, PHLDA1, PHLDA2, PICALM, PIEZO1, PIP, PLAU, PLAUR, PLEK2, PLIN3, PLK1, PLK2, PMAIP1, PODXL, PPP2CB, PSMD9, PTPN12, PTTG1IP, PTX3,
PVR, PYGB, RALB, RBMS1, RDH11, RELB, REXO2, RGS10, RHOC, RIPK2, RND3, RTN4, S100A12, S100A2, SAMD4A, SEC62, SERPINB2, SERPINB5, SFN, SFRP1, SLAMF7, SLC31A2, SLC35F2, SLC39A8, SLC7A1,
SLC7A11, SLC7A5, SLC9D1, SLPI, SMS, SMTN, SMURF2, SOX9, SPHK1, SPRR1A, SPRR1B, TACSTD2, TBC1D1, TBC1D2, TCL1A, TGFA, TGFB1, TGFB1I1, THBS1, TIMM13, TMBIM1, TMEM158, TNFRSF12A, TNNT1, TPM1,
TPM4, TPSB2, TUBA4A, TUBB2A, TUBB6, UAP1, UBE2S, UPP1, VAMP8, WDR1, WNT5B, WSB2, WWC1, YWHAH, ZNF185, ZNF91, ZYX

Down-regulated or lower (246):
AMACR, RNF128, UBE2A, FGB, PCNA, DNAJC12, TMEM45A, BTBD3, ECHDC2, CFB, MX1, ITM2A, MINPP1, IDH1, ABCB6, IFI44, GOLGA8A, HLTF, TXNDC9, RAD51AP1, SPRY1, PTP4A3, AGR2, LIG1, MORC4,
ZSCAN18, LY6E, OAS1, PEG10, CES1, PLIN2, HNRNPA1, IGFBP2, PRIM1, UBR7, PLXDC1, PGD, EML4, PIR, RAD9A, LGR4, GPRASP1, TM7SF2, PCMTD2, AHCY, AGT, RRM2, CBX5, DCN, BBS1,
CYB5A, IDH2, MAOB, AKR7A2, DTL, C1QTNF3, REG3A, TOMM70, CDK2, IL1R1, WNT5A, RBBP4, ID2, ALDOC, FBLN1, CTSK, PGM1, LGALS3BP, SEMA5A, EGFL6, RNMT, ERGIC3, NCOA2, CPS1, SKP2,
MCM3, MAGED1, NREP, SCPEP1, FGA, HBB, PCLAF, AKR1B10, RGS2, CD200, CYP1B1, THAP12, KCNJ2, AKR1C3, FEN1, ATAD2, WEE1, NME4, CHCHD7, PLCXD1, HLF, CRYL1, ALDH1A1, CHEK2, GATM,
GSTA4, DACT1, ASRGL1, UNG, GLUL, HADH, HPGD, TOP2A, NQO1, TSPAN8, AHR, ANG, DUSP2, ZWINT, HEY1, TMEM100, TMT1A, SST, PDZRN3, CHI3L1, B4GAT1, TSPAN6, IRF9, FRY, PFKM,
GPX2, DHFR, CROT, LONP2, NUSAP1, TMEM14A, UBE2C, CCNE2, NID2, TCIM, CADM1, TMEM168, FGG, SMAD1, CRIP1, PPP1R3C, IGFBP5, MCM5, CCNF, HOXA10, PHKA2, IFNGR1, SLC25A6, MAGEH1, EED,
KDM5D, THBS2, DNAJB1, DDX60, ENPP2, OAS2, ATP1B1, UGT2B28, MDK, CPE, DEPP1, CP, TM2D3, MAP2K6, BAMBI, FANCI, TMEM97, OXA1L, PIGN, FGL1, BANF1, FMO5, MYLIP, SELENBP1, TMPO,
TMEM106C, AKR1C2, TMEM38B, HELLS, VPS72, TBX3, HNMT, COL6A3, CXCL5, LANCL1, MCM6, DDX11, ABCG2, ATP5MC2, ADH1C, C1S, TOPBP1, SPINK1, ANKRD46, CA12, CDK1, IFI44L, ECM2, UCP2, LAMP5,
CFI, MXRA5, SSPN, HLA-F, LACTB2, S100A8, COL3A1, CYBA, SLC16A4, CPD, ROBO1, HES1, PDIA6, SLC2A10, STAT1, LYZ, AKR1C1, MSH6, IFIT1, MCM2, TMEM50B, PCYOX1L, FIS1, PREPL, HOXA5,
PIK3C2B, ALDH3A1, IMPA2, HILPDA, VCAM1, NRCAM, MDFIC, LUM, HSPA1A, GINS1, SRGN, MX2, RUFY3, CEBPA, TMED10, SELENOP, SUOX, IFI6, DUSP11, GSPT2, DCUN1D4

Gene list: Vinblastine
